# PD98059

Organism: Mus musculus
Source: PTMsigDB
Category: sites that change under a treatment, curated by PhosphoSitePlus

Proteins with sites that go down (3):
- Mapk3 (mitogen-activated protein kinase 3): T203 down; Y205 down; PMID 18006502, 12242299, 12667213
- Cdx2 (caudal type homeobox 2): S60 down; PMID 11729123, 21737780
- Mapk1 (mitogen-activated protein kinase 1): T183 down; Y185 down; PMID 18006502, 12242299, 12667213
